Organism: Mus musculus
Source: Enrichr library HDSigDB Mouse 2021
Set type: gene signatures collected for Huntington's disease research
Resource: https://www.hdinhd.org/

Genes (173):
Riiad1, Mars1, Tpm3, Gm5414, Col18a1, Prpf40a, Cxcl12, Trit1, Slco2b1, Hp, Dyrk1b, Serping1, Col3a1, Neu2, Hspa2, Ptpre, Col24a1, Prkcz, Dram1, Pdlim2, Sparc, Acsm3, Add3, Vgll4, Kcnk5,
Plekhf2, Mfap5, Lsg1, Akap12, Pah, Htatip2, Actc1, Kcnab1, Per1, Slk, Chic2, Bmper, Dkk3, Foxo1, Selenoi, Abca9, Vmp1, Vim, Rab3d, Tcf7l1, Chst7, Loxl1, Igfbp7, Pmp22, Ap4b1,
Nnat, Slc25a33, Rnf144a, Tuba1a, Sry, St6gal1, Mt3, Tpst1, Timm10b, Tiam1, Pcdhb19, Rfxap, Mybpc1, Nid1, Septin8, Rarres2, Pcolce, Cpne2, Sln, C2cd5, Col15a1, Ncbp3, Atf3, Timp1, Hpn,
Aoc3, Uchl1, Cdkn1a, Igfbp4, Mmd, Crybb1, Clec4e, Ap2a1, Alg2, Col6a2, Fstl1, Svep1, Gpc3, Ltbp4, Zfp36l2, Tsr2, Cntnap2, Arpp21, Cacna2d3, Nid2, Spon2, Mdga1, Glul, Tmem45b, Csf1r,
Sema3b, Slc7a8, Tnfsf13b, Apod, Ntrk2, Cd248, Htra1, Enpp2, Chrng, Vldlr, Mmp2, Reck, Lrp11, Sytl2, Snx13, Itga11, Kdelr3, Trim2, Clu, Ccdc80, Gca, Lat, Osbpl10, Hs3st1, Ankrd1,
Tnfrsf21, Dab2, Anxa3, Mdh2, Lgals3, Rgl1, Kcnc4, Kcnf1, Mid1ip1, Adamts2, Armh4, Cmtm3, Atrip, Pcsk2, Ankrd23, Smyd2, Insyn2b, Actn4, Rsph1, Angptl1, Srpx2, Psat1, Aqp7, Pfn1, Idi2l,
Evi2a, Col5a1, Gadd45a, Tiam2, Marcks, Plvap, Pon1, Elk4, Spata24, Igf1, Cavin3, Myl4, Sncg, Bmp1, Slc23a3, Epn1, Dusp7, Dcn, Hr, Mgst1, Slc24a3, Col6a1, Nek3

Gene set: Expression In HSALR 20B Myotonic Dystrophy Mice Treated With ASO 190401 Vs WT Mice GSE38962
Study: GSE38962
